Organism: Homo sapiens
Source: Enrichr library LINCS L1000 Chem Pert
Set type: genes differentially expressed after treatment with a drug or compound
Resource: https://clue.io/

Up-regulated or higher (111):
AAK1, ANXA2P2, AP2S1, APOA1, APOE, AQP1, ARHGAP33, ARHGEF3, ARID5B, ATOSB, ATP1A1, ATP2B1, ATP6V0E1, AURKA, BCL10, BCL2L13, BMP3, C5, C6orf62, CARMIL1, CASP10, CCR9, CD40, CGREF1, CLCNKB,
CLDN7, CMAS, DERA, DGAT1, DLEC1, DNAI2, DNTTIP2, DPM2, EI24, ELAC2, EMC7, EPS8, ETF1, FAM149B1, FAM234B, FBXL12, GAPDH, GFAP, GOLGA2, GTF2H2B, HBB, HBS1L, HLF, HUNK, HUS1,
HYMAI, IGFBP1, IL13RA1, IPO9, ITGA2B, IVNS1ABP, KCND3, KCNQ2, KIF5C, KLHL26, LAP3, LHCGR, LRRC14, MAP4K5, MLEC, MNAT1, MSX1, MTCL1, MVB12B, NOX4, NPAS1, NPAS2, NPEPL1, NPTN, NR3C1,
NRF1, NRP2, NUDT21, OGT, PHKB, PKP3, PNMA2, PNOC, POLR1C, PPP1R14B, PPP1R9A, RABL6, RAD50, RNF19A, SHTN1, SPACA9, STX1A, SYTL2, TAF4, TAOK2, TAX1BP1, TBC1D1, TCP10L3, TDRD1, TM4SF1,
TRIM13, TRPM3, UBE2C, UBQLN2, WASHC3, WNT7A, XIST, XK, ZNF768, ZNF839, ZNRF4

Down-regulated or lower (61):
CETN3, GABPB1-IT1, OXCT1, ACTR5, CD46, SCP2, CYP17A1, CFAP298, IPO13, ASB1, TNFRSF4, ALDH6A1, FBXO38, EML3, FERMT2, CAPNS1, STAT5B, ARL3, GABRR2, PTK2B, HLA-DRB6, COL1A1, API5, BABAM2, ZNF862,
RFX5, CAPRIN1, GMIP, PHKG2, ARHGEF40, CRYZ, ASS1, GLP1R, ZNF79, MIF, CTDP1, ZNHIT2, CENPC, ADCY2, ZNHIT6, EVA1B, HLA-DRA, DLK2, CAPN6, FAM50A, EGFR, PIK3R3, LYRM1, RNH1, FZD7,
ZNF821, AIMP2, DKFZP434A062, ZNF83, ACTL7A, ATF7IP, ZNF91, CLTA, ZNF783, GATA3, DAXX

Set: CPC006 SKLU1 6H-bjm-ctd2-9-10.0
